# LJP007 HEPG2 24H-mitoxantrone-10

Organism: Homo sapiens
Source: Enrichr library LINCS L1000 Chem Pert
Set type: genes differentially expressed after treatment with a drug or compound
Resource: https://clue.io/

Up-regulated or higher (81):
- ADGRF5 (adhesion G protein-coupled receptor F5)
- COL3A1 (collagen type III alpha 1 chain)
- RRAGD (Ras related GTP binding D)
- EMP3 (epithelial membrane protein 3 (MAM blood group))
- PRSS21 (serine protease 21)
- CTSL (cathepsin L)
- COL13A1 (collagen type XIII alpha 1 chain)
- HMGA1 (high mobility group AT-hook 1)
- EYA1 (EYA transcriptional coactivator and phosphatase 1)
- PTN (pleiotrophin)
- TMPRSS3 (transmembrane serine protease 3)
- LSM5 (LSM5 homolog, U6 small nuclear RNA and mRNA degradation associated)
- TMSB15A (thymosin beta 15A)
- SLIT2 (slit guidance ligand 2)
- EPCAM (epithelial cell adhesion molecule)
- GALNT12 (polypeptide N-acetylgalactosaminyltransferase 12)
- MAPKAPK3 (MAPK activated protein kinase 3)
- DUSP1 (dual specificity phosphatase 1)
- ITM2A (integral membrane protein 2A)
- TKTL1 (transketolase like 1)
- ALDH1A2 (aldehyde dehydrogenase 1 family member A2)
- MAP1B (microtubule associated protein 1B)
- STC1 (stanniocalcin 1)
- TOMM34 (translocase of outer mitochondrial membrane 34)
- P4HA1 (prolyl 4-hydroxylase subunit alpha 1)
- MEIS1 (Meis homeobox 1)
- PRAME (PRAME nuclear receptor transcriptional regulator)
- IGFBP5 (insulin like growth factor binding protein 5)
- EXPH5 (exophilin 5)
- MYO6 (myosin VI)
- CTSB (cathepsin B)
- LAMP3 (lysosome associated membrane protein 3)
- NRP1 (neuropilin 1)
- HIP1 (huntingtin interacting protein 1)
- RCAN1 (regulator of calcineurin 1)
- MACROH2A1 (macroH2A.1 histone)
- SERPING1 (serpin family G member 1)
- GUSB (glucuronidase beta)
- IFT57 (intraflagellar transport 57)
- NMU (neuromedin U)
- GRB14 (growth factor receptor bound protein 14)
- CD47 (CD47 molecule)
- UGT2B28 (UDP glucuronosyltransferase family 2 member B28)
- C4BPA (complement component 4 binding protein alpha)
- COL14A1 (collagen type XIV alpha 1 chain)
- MEIS2 (Meis homeobox 2)
- SFTPB (surfactant protein B)
- ADD3 (adducin 3)
- RAB4A (RAB4A, member RAS oncogene family)
- UCHL1 (ubiquitin C-terminal hydrolase L1)
- EGFL6 (EGF like domain multiple 6)
- EDNRA (endothelin receptor type A)
- SERPINE2 (serpin family E member 2)
- ENPEP (glutamyl aminopeptidase)
- SCPEP1 (serine carboxypeptidase 1)
- IFI44L (interferon induced protein 44 like)
- ALDH1A3 (aldehyde dehydrogenase 1 family member A3)
- SLC1A1 (solute carrier family 1 member 1)
- PSMD10 (proteasome 26S subunit, non-ATPase 10)
- FOLR1 (folate receptor alpha)
- COL6A3 (collagen type VI alpha 3 chain)
- IFI44 (interferon induced protein 44)
- CREG1 (cellular repressor of E1A stimulated genes 1)
- CFI (complement factor I)
- ISG15 (ISG15 ubiquitin like modifier)
- IL13RA2 (interleukin 13 receptor subunit alpha 2)
- IFIT1 (interferon induced protein with tetratricopeptide repeats 1)
- SOX11 (SRY-box transcription factor 11)
- FGF13 (fibroblast growth factor 13)
- SERPINA1 (serpin family A member 1)
- ITGBL1 (integrin subunit beta like 1)
- HGF (hepatocyte growth factor)
- IFITM1 (interferon induced transmembrane protein 1)
- NYNRIN (NYN domain and retroviral integrase containing)
- PLCB4 (phospholipase C beta 4)
- TXNIP (thioredoxin interacting protein)
- YBX1 (Y-box binding protein 1)
- GPM6A (glycoprotein M6A)
- SULF1 (sulfatase 1)
- SMYD3 (SET and MYND domain containing 3)
- IFI16 (interferon gamma inducible protein 16)

Down-regulated or lower (64):
- AHNAK2 (AHNAK nucleoprotein 2)
- ARPP19 (cAMP regulated phosphoprotein 19)
- ATP1B1 (ATPase Na+/K+ transporting subunit beta 1)
- C2CD5 (C2 calcium dependent domain containing 5)
- CA2 (carbonic anhydrase 2)
- CASP8AP2 (caspase 8 associated protein 2)
- CDC42EP4 (CDC42 effector protein 4)
- CDKN1B (cyclin dependent kinase inhibitor 1B)
- CHORDC1 (cysteine and histidine rich domain containing 1)
- CYP1B1 (cytochrome P450 family 1 subfamily B member 1)
- DNAJA1 (DnaJ heat shock protein family (Hsp40) member A1)
- DNAJB1 (DnaJ heat shock protein family (Hsp40) member B1)
- DUSP6 (dual specificity phosphatase 6)
- FASTKD5 (FASTK mitochondrial RNA regulator 5)
- GPRC5A (G protein-coupled receptor class C group 5 member A)
- HMGCS1 (3-hydroxy-3-methylglutaryl-CoA synthase 1)
- HOPX (HOP homeobox)
- HSPA1A (heat shock protein family A (Hsp70) member 1A)
- HSPA2 (heat shock protein family A (Hsp70) member 2)
- HSPA6 (heat shock protein family A (Hsp70) member 6)
- HSPA8 (heat shock protein family A (Hsp70) member 8)
- HSPH1 (heat shock protein family H (Hsp110) member 1)
- ID2 (inhibitor of DNA binding 2)
- IDI1 (isopentenyl-diphosphate delta isomerase 1)
- IER3 (immediate early response 3)
- IER5 (immediate early response 5)
- IGL (immunoglobulin lambda locus)
- IGLL1 (immunoglobulin lambda like polypeptide 1)
- IL1R2 (interleukin 1 receptor type 2)
- IRF4 (interferon regulatory factor 4)
- IRS2 (insulin receptor substrate 2)
- JCHAIN (joining chain of multimeric IgA and IgM)
- JMJD6 (jumonji domain containing 6, arginine demethylase and lysine hydroxylase)
- KRT14 (keratin 14)
- KRT17 (keratin 17)
- LGALS3 (galectin 3)
- LRIG1 (leucine rich repeats and immunoglobulin like domains 1)
- MAFF (MAF bZIP transcription factor F)
- MELK (maternal embryonic leucine zipper kinase)
- MYC (MYC proto-oncogene, bHLH transcription factor)
- MYRF (myelin regulatory factor)
- NFKBIA (NFKB inhibitor alpha)
- NOP56 (NOP56 ribonucleoprotein)
- NUP62 (nucleoporin 62)
- ORC1 (origin recognition complex subunit 1)
- PCNA (proliferating cell nuclear antigen)
- PDHX (pyruvate dehydrogenase complex component X)
- POU2AF1 (POU class 2 homeobox associating factor 1)
- PTPRE (protein tyrosine phosphatase receptor type E)
- RNF111 (ring finger protein 111)
- S100P (S100 calcium binding protein P)
- SCAND1 (SCAN domain containing 1)
- SLC4A7 (solute carrier family 4 member 7)
- SMAD7 (SMAD family member 7)
- SPRY2 (sprouty RTK signaling antagonist 2)
- TGFBR2 (transforming growth factor beta receptor 2)
- TIMM9 (translocase of inner mitochondrial membrane 9)
- TM4SF1 (transmembrane 4 L six family member 1)
- TMEM70 (transmembrane protein 70)
- TOB1 (transducer of ERBB2, 1)
- TOP2A (DNA topoisomerase II alpha)
- TXLNA (taxilin alpha)
- VCAN (versican)
- XBP1 (X-box binding protein 1)
